BRD-K11696279_BU 239 hydrochloride_HCC515_24.0_h_10.0_um
Homo sapiens, Harmonizome dataset LINCS L1000 CMAP Signatures of Differentially Expressed Genes for Small Molecules

Set type: small molecule perturbation
Association: gene-small molecule associations by differential expression of gene following small molecule perturbation
Measurement: gene expression by L1000 assay

Increased expression (55):
- TNFAIP3 (TNF alpha induced protein 3)
- CYP4B1 (cytochrome P450 family 4 subfamily B member 1)
- CCL20 (C-C motif chemokine ligand 20)
- SLC1A1 (solute carrier family 1 member 1)
- CXCL2 (C-X-C motif chemokine ligand 2)
- SLC34A2 (solute carrier family 34 member 2)
- HBB (hemoglobin subunit beta)
- RGS1 (regulator of G protein signaling 1)
- SQOR (sulfide quinone oxidoreductase)
- SFTPC (surfactant protein C)
- SIK1 (salt inducible kinase 1)
- S100A8 (S100 calcium binding protein A8)
- FKBP5 (FKBP prolyl isomerase 5)
- CYB5A (cytochrome b5 type A)
- CEBPD (CCAAT enhancer binding protein delta)
- JADE2 (jade family PHD finger 2)
- CFB (complement factor B)
- VNN1 (vanin 1)
- MCL1 (MCL1 apoptosis regulator, BCL2 family member)
- RGCC (regulator of cell cycle)
- C3 (complement C3)
- MAOA (monoamine oxidase A)
- ORM1 (orosomucoid 1)
- ADGRG6 (adhesion G protein-coupled receptor G6)
- MUC1 (mucin 1, cell surface associated)
- CTSD (cathepsin D)
- S100A9 (S100 calcium binding protein A9)
- CD47 (CD47 molecule)
- MAOB (monoamine oxidase B)
- AREG (amphiregulin)
- CITED2 (Cbp/p300 interacting transactivator with ED-rich tail 2)
- BIRC3 (baculoviral IAP repeat containing 3)
- SLC5A6 (solute carrier family 5 member 6)
- SPINK1 (serine peptidase inhibitor Kazal type 1)
- ACSL1 (acyl-CoA synthetase long chain family member 1)
- MME (membrane metalloendopeptidase)
- ASS1 (argininosuccinate synthase 1)
- GADD45B (growth arrest and DNA damage inducible beta)
- STOM (stomatin)
- SOD2 (superoxide dismutase 2)
- KLF6 (KLF transcription factor 6)
- SFTPB (surfactant protein B)
- ACAT1 (acetyl-CoA acetyltransferase 1)
- GALNT14 (polypeptide N-acetylgalactosaminyltransferase 14)
- PRG2 (proteoglycan 2, pro eosinophil major basic protein)
- PDZK1IP1 (PDZK1 interacting protein 1)
- TATDN2 (TatD DNase domain containing 2)
- PRUNE2 (prune homolog 2 with BCH domain)
- PER1 (period circadian regulator 1)
- 1060P11.3
- ZBTB16 (zinc finger and BTB domain containing 16)
- NNMT (nicotinamide N-methyltransferase)
- ZFP36 (ZFP36 zinc finger CCCH-type)
- TSC22D3 (TSC22 domain family member 3)
- OLFM4 (olfactomedin 4)

Decreased expression (97):
- LGALS1 (galectin 1)
- HES1 (hes family bHLH transcription factor 1)
- ASCL1 (achaete-scute family bHLH transcription factor 1)
- UBE2S (ubiquitin conjugating enzyme E2 S)
- FZD10 (frizzled class receptor 10)
- STC1 (stanniocalcin 1)
- ALDH1A2 (aldehyde dehydrogenase 1 family member A2)
- LEF1 (lymphoid enhancer binding factor 1)
- SOX2 (SRY-box transcription factor 2)
- SLC2A10 (solute carrier family 2 member 10)
- SFRP1 (secreted frizzled related protein 1)
- SPDEF (SAM pointed domain containing ETS transcription factor)
- TBX3 (T-box transcription factor 3)
- ASPM (assembly factor for spindle microtubules)
- CTNNAL1 (catenin alpha like 1)
- HJURP (Holliday junction recognition protein)
- FSCN1 (fascin actin-bundling protein 1)
- CST1 (cystatin SN)
- DKK3 (dickkopf Wnt signaling pathway inhibitor 3)
- CST4 (cystatin S)
- F3 (coagulation factor III, tissue factor)
- ABCA1 (ATP binding cassette subfamily A member 1)
- SPRR1A (small proline rich protein 1A)
- KIF14 (kinesin family member 14)
- FGFR1 (fibroblast growth factor receptor 1)
- SCG5 (secretogranin V)
- H1-0 (H1.0 linker histone)
- DTL (denticleless E3 ubiquitin protein ligase adapter)
- NIBAN1 (niban apoptosis regulator 1)
- FOLR1 (folate receptor alpha)
- COL13A1 (collagen type XIII alpha 1 chain)
- ALDH1A3 (aldehyde dehydrogenase 1 family member A3)
- COL15A1 (collagen type XV alpha 1 chain)
- SYNJ2 (synaptojanin 2)
- GJA1 (gap junction protein alpha 1)
- PBX3 (PBX homeobox 3)
- TNC (tenascin C)
- MAP1B (microtubule associated protein 1B)
- NKX3-1 (NK3 homeobox 1)
- DLGAP5 (DLG associated protein 5)
- RBP1 (retinol binding protein 1)
- GTSE1 (G2 and S-phase expressed 1)
- ANO1 (anoctamin 1)
- NEK2 (NIMA related kinase 2)
- CCNF (cyclin F)
- SPOCK1 (SPARC (osteonectin), cwcv and kazal like domains proteoglycan 1)
- KRT1 (keratin 1)
- CREB3L1 (cAMP responsive element binding protein 3 like 1)
- MATN2 (matrilin 2)
- NGRN (neugrin, neurite outgrowth associated)
- EPHB2 (EPH receptor B2)
- COL4A1 (collagen type IV alpha 1 chain)
- FZD7 (frizzled class receptor 7)
- PTN (pleiotrophin)
- TPM1 (tropomyosin 1)
- DNM1 (dynamin 1)
- LIF (LIF interleukin 6 family cytokine)
- DKK1 (dickkopf Wnt signaling pathway inhibitor 1)
- TFF3 (trefoil factor 3)
- PRC1 (protein regulator of cytokinesis 1)
- CCL2 (C-C motif chemokine ligand 2)
- BMP2 (bone morphogenetic protein 2)
- FOSL1 (FOS like 1, AP-1 transcription factor subunit)
- SOX9 (SRY-box transcription factor 9)
- ID1 (inhibitor of DNA binding 1)
- GEM (GTP binding protein overexpressed in skeletal muscle)
- FMOD (fibromodulin)
- GNG11 (G protein subunit gamma 11)
- FHL2 (four and a half LIM domains 2)
- DST (dystonin)
- DIO2 (iodothyronine deiodinase 2)
- SDC2 (syndecan 2)
- ETV1 (ETS variant transcription factor 1)
- TGFBI (transforming growth factor beta induced)
- PDGFA (platelet derived growth factor subunit A)
- IER3 (immediate early response 3)
- FZD2 (frizzled class receptor 2)
- WIF1 (Wnt inhibitory factor 1)
- ANOS1 (anosmin 1)
- MMP12 (matrix metallopeptidase 12)
- COL4A2 (collagen type IV alpha 2 chain)
- FADS1 (fatty acid desaturase 1)
- RGS4 (regulator of G protein signaling 4)
- WSB2 (WD repeat and SOCS box containing 2)
- THBD (thrombomodulin)
- ARL4C (ARF like GTPase 4C)
- CX3CR1 (C-X3-C motif chemokine receptor 1)
- RAP1GAP (RAP1 GTPase activating protein)
- ETV5 (ETS variant transcription factor 5)
- PLK2 (polo like kinase 2)
- S100A2 (S100 calcium binding protein A2)
- LAMA4 (laminin subunit alpha 4)
- DUSP4 (dual specificity phosphatase 4)
- CTNND1 (catenin delta 1)
- CNN3 (calponin 3)
- BUB1 (BUB1 mitotic checkpoint serine/threonine kinase)
- SPRY2 (sprouty RTK signaling antagonist 2)
